Gene list: CPC006 HCC515 6H-betamethasone-10.0
Species: Homo sapiens
Database: Enrichr library LINCS L1000 Chem Pert
Set type: genes differentially expressed after treatment with a drug or compound
Resource: https://clue.io/

Up-regulated or higher (61):
ABI2 ACO2 ADAP1 ADGRG1 ADH5 ADRA2A ADRA2B ALMS1 ANXA7 APBA1 ARFIP1 ARID5B ASGR2 AURKA BCAP29 BCL6 BTBD2 BUB1 C11orf71 CCDC59 CCNB2 COPZ2 COQ8A CYP1A2 CYTH1
DNAJA2 DPT EDA2R ERG28 FKBP1A GRM5 HDGFL3 HEMK1 HEXIM1 HNRNPH2 HS3ST3A1 IFT81 IGSF3 IL16 ITGA8 KDM4C LAP3 LGI1 NPEPL1 PCM1 PDGFA PKLR PRCP REEP4 RNF167
RPA1 RREB1 SMNDC1 SOX11 TCF12 TIPARP TRIM13 WIPF2 WNT7A WSB2 XPO7

Down-regulated or lower (29):
- NUS1P3 (NUS1 pseudogene 3)
- TCP10L (t-complex 10 like)
- PLPBP (pyridoxal phosphate binding protein)
- IQCH (IQ motif containing H)
- ANK2 (ankyrin 2)
- MELK (maternal embryonic leucine zipper kinase)
- CARMIL1 (capping protein regulator and myosin 1 linker 1)
- BHLHE40 (basic helix-loop-helix family member e40)
- ERLIN1 (ER lipid raft associated 1)
- ACSBG1 (acyl-CoA synthetase bubblegum family member 1)
- RECK (reversion inducing cysteine rich protein with kazal motifs)
- TP53BP1 (tumor protein p53 binding protein 1)
- COL5A3 (collagen type V alpha 3 chain)
- CLDN7 (claudin 7)
- AFF1 (ALF transcription elongation factor 1)
- API5 (apoptosis inhibitor 5)
- LSM14A (LSM14A mRNA processing body assembly factor)
- CD33 (CD33 molecule)
- SMC1A (structural maintenance of chromosomes 1A)
- SH3BP5 (SH3 domain binding protein 5)
- DNAH6 (dynein axonemal heavy chain 6)
- PPID (peptidylprolyl isomerase D)
- BHMT2 (betaine--homocysteine S-methyltransferase 2)
- ATXN2L (ataxin 2 like)
- CDHR1 (cadherin related family member 1)
- AMACR (alpha-methylacyl-CoA racemase)
- CLN8 (CLN8 transmembrane ER and ERGIC protein)
- AKR1B1 (aldo-keto reductase family 1 member B)
- NR3C1 (nuclear receptor subfamily 3 group C member 1)
